CPC012 HA1E 6H-BRD-K12621773-10.0
Homo sapiens, Enrichr library LINCS L1000 Chem Pert

Set type: genes differentially expressed after treatment with a drug or compound
Resource: https://clue.io/

Up-regulated or higher (63):
- AARS1 (alanyl-tRNA synthetase 1)
- ABCA1 (ATP binding cassette subfamily A member 1)
- AFF1 (ALF transcription elongation factor 1)
- AKAP8L (A-kinase anchoring protein 8 like)
- AP1S1 (adaptor related protein complex 1 subunit sigma 1)
- BAIAP3 (BAI1 associated protein 3)
- CDC14B (cell division cycle 14B)
- CDC42 (cell division cycle 42)
- CGREF1 (cell growth regulator with EF-hand domain 1)
- CPD (carboxypeptidase D)
- CXCR4 (C-X-C motif chemokine receptor 4)
- DICER1 (dicer 1, ribonuclease III)
- DKFZP434A062 (uncharacterized LOC26102)
- DTNB (dystrobrevin beta)
- DYRK3 (dual specificity tyrosine phosphorylation regulated kinase 3)
- EHD2 (EH domain containing 2)
- ENPP1 (ectonucleotide pyrophosphatase/phosphodiesterase 1)
- EPB41L1 (erythrocyte membrane protein band 4.1 like 1)
- EPS15 (epidermal growth factor receptor pathway substrate 15)
- ERG28 (ergosterol biosynthesis 28 homolog)
- ERO1A (endoplasmic reticulum oxidoreductase 1 alpha)
- FBXO9 (F-box protein 9)
- FGA (fibrinogen alpha chain)
- FZD9 (frizzled class receptor 9)
- HLA-DRA (major histocompatibility complex, class II, DR alpha)
- HTR3A (5-hydroxytryptamine receptor 3A)
- HUS1 (HUS1 checkpoint clamp component)
- IL13RA1 (interleukin 13 receptor subunit alpha 1)
- INF2 (inverted formin 2)
- INO80B (INO80 complex subunit B)
- ITGA2 (integrin subunit alpha 2)
- JMJD7 (jumonji domain containing 7)
- KCNC3 (potassium voltage-gated channel subfamily C member 3)
- KDM5B (lysine demethylase 5B)
- KIF22 (kinesin family member 22)
- KLHL35 (kelch like family member 35)
- LMO4 (LIM domain only 4)
- LRFN4 (leucine rich repeat and fibronectin type III domain containing 4)
- MSX1 (msh homeobox 1)
- MTCL1 (microtubule crosslinking factor 1)
- NPAS1 (neuronal PAS domain protein 1)
- NPAS2 (neuronal PAS domain protein 2)
- NPDC1 (neural proliferation, differentiation and control 1)
- NPRL3 (NPR3 like, GATOR1 complex subunit)
- OR7E19P (olfactory receptor family 7 subfamily E member 19 pseudogene)
- OSBPL7 (oxysterol binding protein like 7)
- PHKA1 (phosphorylase kinase regulatory subunit alpha 1)
- PPP3R1 (protein phosphatase 3 regulatory subunit B, alpha)
- PTMA (prothymosin alpha)
- PTPRC (protein tyrosine phosphatase receptor type C)
- RAD23A (RAD23 nucleotide excision repair protein A)
- RPAP1 (RNA polymerase II associated protein 1)
- RTN3 (reticulon 3)
- SEC63 (SEC63 protein translocation regulator)
- TAX1BP1 (Tax1 binding protein 1)
- TBC1D1 (TBC1 domain family member 1)
- TDRD3 (tudor domain containing 3)
- TMEM230 (transmembrane protein 230)
- UBR7 (ubiquitin protein ligase E3 component n-recognin 7)
- WASHC3 (WASH complex subunit 3)
- XPNPEP2 (X-prolyl aminopeptidase 2)
- ZNF10 (zinc finger protein 10)
- ZNF821 (zinc finger protein 821)

Down-regulated or lower (47):
CACNB2, REX1BD, FOS, CTNND1, CAT, ZRSR2, ETHE1, DNPH1, ZNF839, ZNRF4, INTS15, IGFBP2, ZZEF1, POLR1HASP, FMO2, AXIN1, CADM4, CCN2, RAI14, KNOP1, IGFBP1, AKR1C1, SPDL1, CTSD, DNAJC22,
LINC00588, ACSBG1, AIMP2, ZSCAN12, ZYX, MTNAP1, HOXD10, CD320, ZP2, ANXA11, HMBS, CCL5, ZPBP, EEF1D, ATP2A3, CTAG2, ZNHIT1, ARMC9, ZSCAN16, FXR1, ZNF84, ZNF93
